Organism: Homo sapiens
Source: Harmonizome dataset Carcinogenome Chemical Perturbation Carcinogenicity Signatures
Set type: small molecule perturbation
Association: gene-small molecule perturbation associations by differential expression of gene following small molecule perturbation
Measurement: gene expression by L1000 assay

Increased expression (4):
TESK1, ABCF1, PECR, NDUFV2

Decreased expression (9):
- NCK1 (NCK adaptor protein 1)
- VIM (vimentin)
- HEATR1 (HEAT repeat containing 1)
- TCTA (T cell leukemia translocation altered)
- ATP11B (ATPase phospholipid transporting 11B (putative))
- PDLIM1 (PDZ and LIM domain 1)
- UTP14A (UTP14A small subunit processome component)
- TM9SF3 (transmembrane 9 superfamily member 3)
- SORBS3 (sorbin and SH3 domain containing 3)

Gene set: CRCGN015_MCF10A_48H:I05
monoethylhexylphthalate 33.66 um perturbation at 48 h in MCF10A (Carcinogenome)
